Gene list: BRD-K26620362
Species: Homo sapiens
Database: Harmonizome dataset LINCS L1000 CMAP Chemical Perturbation Consensus Signatures
Set type: small molecule perturbation
Association: gene-small molecule associations by differential expression of gene following small molecule perturbation
Measurement: gene expression by L1000 assay

Increased expression (411):
H4C1, R3HCC1L, NME1, RLBP1, PVT1, NACA, MGST2, B3GALT1, QPCTL, BTBD18, LYZL6, GPC5, FAM76A, ASB7, LRTM1, NUTF2, LPAR4, TMA7, SNX29, RNF185, WNT10B, PPY2P, OR11A1, LLPH, ADPRH,
RCAN3, ATAD5, MC4R, LHX2, GGCT, RPL31, TRPV5, IFNA21, TRAF3IP3, FCF1, GPR75, OR10J1, SKIL, CD320, NPHS1, GPR15, KLRG1, SSX7, EPHB4, GRIA1, HS3ST2, BRME1, TIGAR, ADAM11, BTNL2,
LONRF3, NPHP1, KCNIP1, GRK4, PPT1, LINC00474, DISC1, CABP5, OLR1, DBF4B, MYH15, ASPHD1, SLC66A3, LINC03124, GPATCH4, CRHR2, LENEP, ATXN3L, MAPK8, MDM4, DRG1, WNT1, MOBP, ZNF208, COX7B,
SIRPA, ERVMER34-1, CCIN, PMFBP1, IFNA14, RYR3, KCNJ10, LSM8, PI15, ZNF557, NOX3, UQCR10, ARSF, MCHR1, UBA52, CCDC82, IGFLR1, GJC1, INHA, ART3, TBR1, ADORA3, SLC6A14, ADM2, GRM3,
TSPO, SLC8A1, MBTD1, RPS14P3, EOLA1, SLC6A7, ADAP2, FBXO24, CCR4, CADM3-AS1, CCDC177, VWA7, WWC1, SSTR1, SLC22A8, HTR1A, FCGR1A, A4GNT, CYP2U1, POPDC2, SYNGR2, PACC1, SPIN2A, POLR2J2, BTG2-DT,
RPL19, PXMP4, COX7C, CD4, KCNA2, RPL23AP32, WDR76, FAM13B, NDUFA2, PTPRB, TP53TG1, BRINP3, SLIRP, ZBTB25, ZNF440, GPR22, H4C7, FOXD3, MYCNOS, SPTBN5, PLSCR2, ADAMTS12, KLHL4, GPR176, PDE6H,
PLS3, RPS23, TNP2, TMEM208, LHCGR, OR2J3, OR3A1, DDT, ABCD2, HESX1, JAKMIP2, ACSL6, PTPRO, STXBP5L, CRLF2, RPL12, HEXA-AS1, WIF1, GRIK1, DLX4, CD3G, PCDHB1, OCM2, CCNK, HTR4,
GK3, H3C1, DCLK2, BLM, GJB4, CLDN11, VHL, GNMT, SLC30A3, RPL32, PPARGC1A, C3orf36, EMP2, SLCO4A1, GPR12, MRPS11, COQ2, SSR4, NDUFA6, PRR34, ORC1, STRN, SLC5A4, UMOD, P2RY4,
RPA4, MST1R, MAGI1, ZP2, NOCT, LRIT1, NR2C2, PDC, LRP1B, SLC12A2, CCR3, AVPR2, GGTLC2, PDE3B, GRID2, PPFIA2, APRT, EEF1B2, SIGLEC9, MOCS2, TFPI2, ZKSCAN3, ZNF391, SMIM2, GGCX,
MOS, ZNF613, ZNF675, ANXA5, BRD7P3, DHX58, ADI1, CDY1, EPPK1, CCRL2, NPAP1, WASHC3, MCPH1, GRPEL1, ZNF354A, EFCC1, XRCC2, OR7A17, CRYGA, SCN8A, ALG5, TRIM45, SLC22A6, TRIM14, ZNF682,
CHRM3, HHLA1, DPEP2, PRND, ADAM20, SRP14, PDZD2, BPY2, NFYB, OR2C1, SERF2, ANGPT4, FZD9, TBXAS1, SLC4A8, MED31, GINS2, SCAI, ADAM30, OR1A1, MLNR, CHRNA6, NDUFB4, MYO16, SLCO1C1,
IZUMO4, GNAS, CSF3R, KCNAB3, TAS2R1, EPHA5, CLEC2D, METTL16, SPINT3, GUCY1B2, CYP19A1, CRYBA1, CTNNB1, SEMA6D, AGFG2, CRYBB1, GGTLC1, PCDHGC3, STARD5, HNRNPL, H2BC3, SIGLEC7, KL, ELOB, NPTX1,
EIF2S3, ADGRG6, IL11, KCNA3, GABRA2, TBX5, HERC2P3, HOXA2, POLR2D, PAH, ZNF207, GRM2, CEP152, BTF3, RPLP1, RPL4, PKDREJ, GRIK3, OR6A2, DAB1, CRYBB2P1, GABRA5, OR2J2, GUCY2F, GDAP1,
LPAL2, SWAP70, H1-3, PTTG2, EOLA2, ENTPD5, OR12D2, CACNA1E, GLP2R, HOXD13, FRS2, NPY2R, CMC2, ABCA4, FN3K, RAB30, FRMPD1, RPL7A, CITED1, LSM3, EPHX3, ARVCF, TNFSF8, HTR1D, NTNG1,
FLVCR2, ARR3, FOXE3, EDN3, TAS2R3, OPRM1, ZBTB24, USH2A, TM4SF4, RSPH6A, NEUROD2, CST5, EPPIN, TAS2R16, OR2B2, SIGLEC1, GALR1, WNT7A, CBFB, MTMR12, TOMM22, OXTR, RFPL1S, C6orf15, TAS2R8,
BCAS3, LGI1, FOXB1, COL17A1, KLHL28, OR12D3, CHRM2, SCAF4, GABRA4, ATP5PD, SLC28A2, SYNGR4, CHRNA5, GPR87, TAS2R7, SP110, ACTL7A, BRCA2, GRIN2C, IL36R, ZBED4, SHMT1, DELE1, SLC25A3, RASL10A,
NOP10, FPR3, PPIB, PRKCE, VGLL1, CRYAA, JOSD1, ALDH3B2, AQP2, SFMBT1, ATP8B4

Decreased expression (259):
H6PD, TOP2A, HCP5, HLX, MAPK9, EXTL2, VSTM4, COL5A1, CD248, TENM4, DDHD2, RPS15A, TRIM58, TRO, FGF7, PLCD1, DNAH7, CPSF4, LRP1, RPS6, ZMYND10, ENOX2, RPS21, COL16A1, COL1A2,
SNAPC1, EXOC2, GYPE, PYCR1, CPPED1, ADRA2C, DYNC2LI1, PLAGL2, CCN4, USF2, LRP6, RPS3A, OLFML1, POFUT1, MAPK13, LIMA1, GRB7, LRRC40, GNL1, TCEAL4, COL1A1, TJP3, USP20, NDUFV1, RAB11FIP1,
B4GALT5, PELP1, ZDHHC18, DHRS1, POU3F4, FGF9, A4GALT, PYGL, ALAS2, NPR2, MAP1S, UBA7, DNTTIP2, CDH11, TBXA2R, FIBP, TPM1, HTRA2, CLCA2, WNT5A, PSMD3, PRKD2, CUL7, PENK, CSF1,
GFI1B, P4HA2, ARHGAP35, WWOX, PSEN2, ABCB6, ATP2B4, PDGFRB, RNF144A, SLFN12, NBAS, WDR13, VPREB1, CLIP2, PLCB4, DCN, COL3A1, THRA, GHRHR, GCNT1, TXNRD1, CTDNEP1, UNC13A, PPP3CB, OLFML3,
TCEA2, MYO6, GTF2E2, MACROH2A2, LRPAP1, LRRC47, IL7, NCAM1, TYMS, MMP9, KLF4, RPS15, PPFIA1, KCNS3, MCF2L, CHST1, IRF3, DFFB, SLC22A17, MYLK, LTBP1, ADGRG3, ARL4D, SMARCD1, IRF1,
JAG1, CTSL, CLASRP, RECK, MBOAT2, TINF2, BBS9, PAFAH1B1, MAP2K2, BTN3A1, TBX19, SCGN, DBP, TCL6, KIAA0586, TPST1, DDX54, RNLS, IFT140, PMP22, CLEC11A, SYNE3, RSBN1, STX3, NID2,
CLIP3, RHCE, MMP12, NCF1C, SF3B2, ISLR, HOXB3, PTPN6, ERMP1, KLHL27, TRPV2, MMP8, LUM, AIP, SLIT2, FBXL2, PARP1, SORBS2, FAM149B1, RAB3IL1, SLC44A4, TRIM28, CBFA2T3, MAP3K6, PALM,
RPS27A, MSL1, PPFIBP1, IL4R, KATNBL1, VPS51, ZSCAN18, HOXA1, KDM1A, MTHFD2, FGD1, ZNF282, SFRP4, ADH1C, SMARCD3, CDKN2D, JUN, SCGB1D2, PEX6, SOX13, LAT2, NCOA3, USP14, STAP2, PCYOX1,
SERPINH1, SF3B4, LRRC32, GNB5, APOL1, GRK6, ECM2, STIM1, DSPP, USP22, IL15RA, NUMA1, KDM2A, SLC12A8, SRD5A1, BBOF1, ERCC2, CNKSR1, EXT2, PFN2, SLC4A1, ANXA7, BCKDHA, ADAMTS2, TNFRSF14,
MIER2, CCDC106, RRAGC, KLC1, TCF4, SKIC2, BRINP2, HOXB6, NFE2, TUBB1, ASH2L, C1GALT1, GBP1, GOLIM4, XCL1, RABGGTA, SELENBP1, HSD17B10, C11orf24, GPX7, RND3, TMOD1, RAI2, CDH22, DOK4,
VPS16, TP53BP2, DLGAP5, BTN2A2, UROD, GSTM4, OGFOD2, AIM2, PLCH2
